Organism: Homo sapiens
Source: Harmonizome dataset Tahoe Therapeutics Tahoe 100M Perturbation Atlas
Set type: drug perturbation
Association: gene-drug perturbation associations by differential expression of gene following drug perturbation
Measurement: gene expression by RNA-seq

Increased expression (100):
COL6A3, ELL2, MYH9, HYCC1, FTH1, ITGA5, PRELID2, NRXN3, ZC3HAV1, BHLHE40, SOD2, HIVEP2, KLF7, CLIP2, SLC6A6, HOOK2, ESYT2, KYNU, RUNX1, VEGFA, MACF1, CD44, KCNMA1, XPO1, MAP4K4,
NR3C1, VEGFC, TPM3, AP3B1, TENT5A, MTREX, JARID2, HAPSTR1, AKAP13, FNDC3B, P4HA1, NCAPG2, PHLDA1, DIAPH3, FNDC3A, ROBO1, CTSB, FAM13A, SLC2A1, CLTC, AKT3, COPA, MATR3, EEF1A1, RBFOX2,
SAMD4A, CDK6, SEPTIN9, MARCHF7, COL7A1, LHFPL2, LRRFIP1, DCBLD2, CTNND1, MSN, POT1, CRIM1, BACE2, PTPRM, RSAD2, STAM2, RAPGEF2, CADM1, NEDD4L, HUWE1, TAPBP, SEMA5A, TOP1, ZNF638, TNIP1,
USP47, PCM1, RAP1B, COL5A1, NDRG1, DENND4C, SHB, FLNA, ARB2A, GSE1, MMAB, ATP13A3, MGAT5, SLC2A3, SMAD3, COL4A2, EPB41L2, ASAP1, ERBIN, TXNDC11, LAMC1, ECE1, SPOCK1, GFPT2, COL4A1

Decreased expression (100):
- MT2A (metallothionein 2A)
- TMSB10 (thymosin beta 10)
- VIM (vimentin)
- GAPDH (glyceraldehyde-3-phosphate dehydrogenase)
- FTL (ferritin light chain)
- HSPA5 (heat shock protein family A (Hsp70) member 5)
- HSP90B1 (heat shock protein 90 beta family member 1)
- MT1X (metallothionein 1X)
- CXCL8 (C-X-C motif chemokine ligand 8)
- TMEM158 (transmembrane protein 158)
- CALD1 (caldesmon 1)
- F3 (coagulation factor III, tissue factor)
- B2M (beta-2-microglobulin)
- TPT1 (tumor protein, translationally-controlled 1)
- PRSS23 (serine protease 23)
- HLA-B (major histocompatibility complex, class I, B)
- S100A6 (S100 calcium binding protein A6)
- TNS3 (tensin 3)
- TFPI (tissue factor pathway inhibitor)
- ZMYND8 (zinc finger MYND-type containing 8)
- CYP1B1 (cytochrome P450 family 1 subfamily B member 1)
- FN1 (fibronectin 1)
- PTPN12 (protein tyrosine phosphatase non-receptor type 12)
- TPM4 (tropomyosin 4)
- RPL34 (ribosomal protein L34)
- ACTG1 (actin gamma 1)
- TGFBI (transforming growth factor beta induced)
- TIMP3 (TIMP metallopeptidase inhibitor 3)
- CALU (calumenin)
- CAVIN1 (caveolae associated protein 1)
- RPL26 (ribosomal protein L26)
- KAZN (kazrin, periplakin interacting protein)
- CALR (calreticulin)
- MAP1B (microtubule associated protein 1B)
- HLA-C (major histocompatibility complex, class I, C)
- CANX (calnexin)
- CAV1 (caveolin 1)
- GNAS (GNAS complex locus)
- ARPC2 (actin related protein 2/3 complex subunit 2)
- RRBP1 (ribosome binding protein 1)
- ERC2 (ELKS/RAB6-interacting/CAST family member 2)
- RAI14 (retinoic acid induced 14)
- RPS6 (ribosomal protein S6)
- VDAC1 (voltage dependent anion channel 1)
- CBX3 (chromobox 3)
- S100A10 (S100 calcium binding protein A10)
- P4HA2 (prolyl 4-hydroxylase subunit alpha 2)
- H3-3B (H3.3 histone B)
- RPS14 (ribosomal protein S14)
- COL1A1 (collagen type I alpha 1 chain)
- CDK13 (cyclin dependent kinase 13)
- COL1A2 (collagen type I alpha 2 chain)
- ANKHD1 (ankyrin repeat and KH domain containing 1)
- STAT1 (signal transducer and activator of transcription 1)
- TAX1BP1 (Tax1 binding protein 1)
- RPL35A (ribosomal protein L35a)
- CALM1 (calmodulin 1)
- MED13L (mediator complex subunit 13L)
- BIRC6 (baculoviral IAP repeat containing 6)
- STC1 (stanniocalcin 1)
- RPL11 (ribosomal protein L11)
- S100A9 (S100 calcium binding protein A9)
- SCD (stearoyl-CoA desaturase)
- SEPTIN7 (septin 7)
- MYADM (myeloid associated differentiation marker)
- PKM (pyruvate kinase M1/2)
- HSP90AA1 (heat shock protein 90 alpha family class A member 1)
- HNRNPK (heterogeneous nuclear ribonucleoprotein K)
- TIMP1 (TIMP metallopeptidase inhibitor 1)
- GLG1 (golgi glycoprotein 1)
- RPLP1 (ribosomal protein lateral stalk subunit P1)
- AKAP12 (A-kinase anchoring protein 12)
- TM9SF3 (transmembrane 9 superfamily member 3)
- RPL28 (ribosomal protein L28)
- PDE4D (phosphodiesterase 4D)
- AGAP1 (ArfGAP with GTPase domain, ankyrin repeat and PH domain 1)
- OSMR (oncostatin M receptor)
- SDC4 (syndecan 4)
- PTPRF (protein tyrosine phosphatase receptor type F)
- TM4SF1 (transmembrane 4 L six family member 1)
- CD63 (CD63 molecule)
- GARS1 (glycyl-tRNA synthetase 1)
- PSD3 (pleckstrin and Sec7 domain containing 3)
- TOMM7 (translocase of outer mitochondrial membrane 7)
- PDIA3 (protein disulfide isomerase family A member 3)
- CALM2 (calmodulin 2)
- RAB31 (RAB31, member RAS oncogene family)
- GCC2 (GRIP and coiled-coil domain containing 2)
- HSPB1 (heat shock protein family B (small) member 1)
- RPS21 (ribosomal protein S21)
- RPS23 (ribosomal protein S23)
- KRIT1 (KRIT1 ankyrin repeat containing)
- ANXA2 (annexin A2)
- USP34 (ubiquitin specific peptidase 34)
- ITGA2 (integrin subunit alpha 2)
- MARCKS (myristoylated alanine rich protein kinase C substrate)
- RPS27A (ribosomal protein S27a)
- YIPF5 (Yip1 domain family member 5)
- TFPI2 (tissue factor pathway inhibitor 2)
- LAMB3 (laminin subunit beta 3)

Set: Balsalazide (sodium hydrate)_SW 1088
Balsalazide (sodium hydrate) perturbation in SW 1088 cell line (Tahoe Therapeutics)
